CPC013 PC3 24H-BRD-K83336168-10.0
Homo sapiens, Enrichr library LINCS L1000 Chem Pert

Set type: genes differentially expressed after treatment with a drug or compound
Resource: https://clue.io/

Up-regulated or higher (30):
LAMB4 TMT1A HSPG2 RETREG2 SLC5A6 BMP15 OPRM1 KCNK10 ZW10 ARHGAP19 PIGB CAP2 RREB1 GTF2H4 CCDC59 NPR2 IFNGR1 GTF2E2 PRCP APOA1 GDI2 SLC26A1 C11orf71 PTPRF CDKN2D
CCDC170 BMP4 CTDP1 DR1 BTD

Down-regulated or lower (36):
AIPL1, ANXA2P1, ASB4, ASF1B, ATP6V0E1, BBIP1, BHLHE40, BNC2, CA4, CALY, CAPN9, CAT, CD180, CEP97, CHN2, CLOCK, COPS7B, CTSD, DBI, DEFB1, DNPEP, ERGIC3, FERMT2, GFPT1, HDAC6,
HOXD10, INF2, ING1, NAXD, PPP2R5B, PPP2R5D, PSMA7, RLBP1, SLC30A3, WBP1L, ZNF451
